Organism: Mus musculus
Source: KnockTF
Method: differential expression after knockdown or knockout of a transcription factor or cofactor; direction is not given

Most changed genes, in the source's order (500):
Nucb2, Ube2c, Far1, Tspyl2, Bhlha15, Tmed3, Cks1b, Isg20, Mvd, Nde1, Tes, Armcx3, Gale, Slc17a9, Gmppb, Ccdc134, Irx3, Gnat2, Sgk1, Chac1, Aldh18a1, Hspa13, Pgm3, Fkbp11, Ung,
Nans, Ly6d, Serpina4-ps1, Sec61b, Papss1, Nme6, Id1, Gmppa, Esyt1, Dnajb9, Srprb, Tmem39a, Hapln4, Kdelr3, Gmds, 6430548M08Rik, Uba5, Cyp4a14, Pycr2, Tubb6, Ttc39a, Trim39, Alkbh2, Ica1, Bcl6,
Mcf2l, Gt(ROSA)26Sor, Ficd, Tff3, Tssc4, Sec61g, Igfbp1, Sec24d, Stx5a, Glt8d1, Ugt2b38, Slc7a1, Kctd7, Ostc, Rab38, Polr3k, Zfp9, Spdyaos, Wfs1, Nhsl1, Cib3, Parn, Sec61a1, Orm2, Creb3l2,
Edem2, Slc30a7, Bag3, Mgat2, Lysmd3, Cgref1, Lrrc59, Txlna, Fndc3b, Dhx57, Pold2, Ikbke, Arf2, Txndc5, Ints3, Nbas, Noazfp, Pdcl, Dolpp1, Bet1, Zfp790, Chid1, Lpin3, Slc30a5, Praf2,
Ppip5k1, Spcs2, Stt3a, Serp1, Preb, Alg2, Cad, Sec11c, Dhdds, Siral2, Ehd4, Hhipl1, Ca2, Meg3, Pi4k2a, Egr1, Rap1gap2, Anxa2, Surf4, Wipf3, Ppp1r14a, D16Ertd472e, Acot11, Mtmr14, AW011738,
Ssr2, Slc20a1, Scfd2, 3110001I22Rik, Slc39a7, Bet1l, Pim2, Zfpl1, Slc35e1, Onecut1, Cflar, Sec22b, Uso1, Tram1, Tfb1m, Cish, Edem3, Nfxl1, Tmed9, Srm, Rab33b, Dusp6, Serpina7, Ddost, Yipf5,
Ubfd1, Rpa2, Prrc1, Slc33a1, Syvn1, Dpagt1, Txndc11, Srp9, Spcs3, Ssr3, Trabd, Arap1, Mxd1, Gopc, Tsku, Mogs, Cdk5rap3, Nr2c2ap, 1110065P20Rik, Gck, Srp68, Sec16a, Slc35c1, Cdc42ep5, Cyp39a1,
Rdh11, Tbccd1, Rusc1, Srp19, Gorasp2, Appl1, Slc38a10, Clptm1l, Yipf2, Calu, Pcbp3, Tmem214, Psat1, Ufm1, Trmt6, Ralb, Paip2b, Engase, Mis12, Fzd5, S100a11, Csrp1, Cog6, P4hb, Scfd1,
Erp29, Slc26a2, Lss, Guk1, Mfsd2a, Unc13b, Cars2, Lman2, Pin1, Ift20, Palmd, Kctd14, Reep5, Sec23ip, Tbc1d8b, Zfp280b, Gfpt1, Ngdn, N4bp2, Rcan1, BC018473, Rhbg, Osbp, Pde9a, Ssr4,
Tlr2, Sgsm1, Stard13, Zswim1, Dnajc25, 2010003K11Rik, Snd1, Plcxd2, Bfar, Avpr1a, Phlda1, Nudcd1, Tmem184c, Hltf, Ik, Crip2, Pelo, Zfp324, Zfp322a, Ddc, Copb1, Aldh1l2, Cope, Rpain, Cog3,
Rnf26, Fasn, Tmem167b, Nlrp12, Arf4, Fibin, Rbm10, Tmem125, Stard4, Golgb1, Kcnq1ot1, Rdh13, Khsrp, Tnfaip8l1, Myadm, Gpr108, Mrps12, Kdelr2, Slc45a3, Mitf, Plekhf1, Sap130, Tubb5, Fdft1, Atf6b,
Bmal1, Foxk2, Mbnl2, Dhx40, Ddx28, Fkbp14, Csn3, Sorbs3, Cxcl14, Sstr2, Rbm15b, Edem1, Ptrh1, Creld2, Cxcl13, Uggt1, Tbrg1, Golga3, Tsc22d3, C2cd2l, Srpra, Ccne1, Usp1, Shc1, Tmem165,
Zfyve21, Sar1a, Tasp1, Serpina3g, Entpd7, Morf4l2, Dlg3, Tmem41b, Mcm10, 1810055G02Rik, Per1, Mlh1, Idi1, Tox, Arpp19, Arfip2, H13, Crybb3, Tbc1d8, Stx18, Fam114a1, Elp3, Dnajc3, Slc39a11, Hmgcs1,
Rgs16, Rpn1, Tmem167, Mvk, Ube2g2, Isoc2b, Tapbpl, Bid, Chmp1b2, Pklr, Hcfc2, Id2, Ttc23, Cyb561, Postn, Limd2, Nck1, Cyp17a1, Pdcd4, Sec31a, Cadps2, Slc25a28, P4ha2, Lmo4, Trp53inp1,
Alkbh6, Pkhd1, Slc22a7, Kctd9, Rtp3, Cyp51, Cstf3, Zmynd19, Mmgt1, Mettl9, Wars1, Pnn, Acot2, Lonrf3, Ppox, Ibtk, Dpp3, Pigf, Plin5, Vamp4, Tfg, Pqbp1, Dad1, Gorasp1, Ccnd1,
Slc16a5, Usp48, Fbxo33, Dsp, Vcp, Lin52, Ubxn4, Magt1, Golga4, Tmem150a, Man1b1, Rrbp1, Klf10, Ermp1, Slc41a3, Pycr1, Prkcz, Krtcap2, Slc11a2, Gosr2, Zfp219, Tmem170, Ing1, Gbf1, Atp10d,
Enpp2, C730036E19Rik, Gtf2b, 5430416N02Rik, Cdk2ap2, Dnmbp, Copz1, Slc41a2, Qars1, Dcaf10, Vps37c, Capn8, Rassf1, Pmm1, Kcnt2, Asph, Dynll1, Lnx1, Btg2, Rnf181, Insig1, Cobl, Plscr2, Glce, Casp6,
Serpina6, Slc35b1, Tyk2, Bloc1s1, Slc25a17, Copa, Brwd1, Dhrs3, Abhd6, Sp5, Tsen2, Ankrd54, Thyn1, Dpm2, Creb3, Yrdc, Scnm1, Mthfd2, 2310030G06Rik, Tpm1, Mmp15, Acsl4, Acss2, Gys1, Elovl6,
Rint1, Arcn1, Pla2g12a, Adcy9, Mat2a, Snhg3, Itpkc, Atp8b2, Nupr1, Rnf125, Abtb2, Cyp2c37, Nktr, Ddx50, Mreg, Emp2, Mxd4, Map3k3, Hdlbp, Atoh8, Zc3h7a, Gdf15, G0s2, Rspry1, Trim27,
Ormdl3, Rab3gap2, Cwc27, Cdk7, Derl1, Atp6v0d1, Ppp1r3g, Abcb4, Hook1, Rbm42, Nup88, Ddx49, Irs1, Hmgcr, Grem2, Prox1, Rabl3, Dapk3, Rab30, Pmvk, Fam184a, Mapre3, Srp72, Vars1, Chdh

Perturbed factor: Ire1 (DataSet_11_061)
